Organism: Homo sapiens
Source: Harmonizome dataset Tahoe Therapeutics Tahoe 100M Perturbation Atlas
Set type: drug perturbation
Association: gene-drug perturbation associations by differential expression of gene following drug perturbation
Measurement: gene expression by RNA-seq

Increased expression (100):
- TXNRD1 (thioredoxin reductase 1)
- MT2A (metallothionein 2A)
- FTL (ferritin light chain)
- EIF1 (eukaryotic translation initiation factor 1)
- FTH1 (ferritin heavy chain 1)
- ERRFI1 (ERBB receptor feedback inhibitor 1)
- AKAP12 (A-kinase anchoring protein 12)
- RTN4 (reticulon 4)
- TM4SF1 (transmembrane 4 L six family member 1)
- RPL4 (ribosomal protein L4)
- RPS12 (ribosomal protein S12)
- GAPDH (glyceraldehyde-3-phosphate dehydrogenase)
- WDR43 (WD repeat domain 43)
- EEF2 (eukaryotic translation elongation factor 2)
- NPM1 (nucleophosmin 1)
- HSPA8 (heat shock protein family A (Hsp70) member 8)
- PFDN2 (prefoldin subunit 2)
- HDAC9 (histone deacetylase 9)
- RPS17 (ribosomal protein S17)
- RPS2 (ribosomal protein S2)
- RPS27A (ribosomal protein S27a)
- TMSB10 (thymosin beta 10)
- RPS6 (ribosomal protein S6)
- RPS27 (ribosomal protein S27)
- SLC38A2 (solute carrier family 38 member 2)
- BHLHE40 (basic helix-loop-helix family member e40)
- BIRC2 (baculoviral IAP repeat containing 2)
- RPL32 (ribosomal protein L32)
- YBX3 (Y-box binding protein 3)
- PTMA (prothymosin alpha)
- RPL5 (ribosomal protein L5)
- RPL37A (ribosomal protein L37a)
- PSMC6 (proteasome 26S subunit, ATPase 6)
- DDAH1 (dimethylarginine dimethylaminohydrolase 1)
- KLF6 (KLF transcription factor 6)
- PPP3CA (protein phosphatase 3 catalytic subunit alpha)
- RPL34 (ribosomal protein L34)
- PSMA3 (proteasome 20S subunit alpha 3)
- NR4A2 (nuclear receptor subfamily 4 group A member 2)
- HSP90AB1 (heat shock protein 90 alpha family class B member 1)
- NOLC1 (nucleolar and coiled-body phosphoprotein 1)
- PHLDA1 (pleckstrin homology like domain family A member 1)
- FAM168A (family with sequence similarity 168 member A)
- RPS19 (ribosomal protein S19)
- RPL36 (ribosomal protein L36)
- PNISR (PNN interacting serine and arginine rich protein)
- NOL10 (nucleolar protein 10)
- S100A9 (S100 calcium binding protein A9)
- SRP14 (signal recognition particle 14)
- BCLAF1 (BCL2 associated transcription factor 1)
- RPL26 (ribosomal protein L26)
- PABPC1 (poly(A) binding protein cytoplasmic 1)
- NACA (nascent polypeptide associated complex subunit alpha)
- LAPTM4A (lysosomal protein transmembrane 4 alpha)
- MKI67 (marker of proliferation Ki-67)
- HBS1L (HBS1 like translational GTPase)
- NTN4 (netrin 4)
- TPX2 (TPX2 microtubule nucleation factor)
- CTNNB1 (catenin beta 1)
- STARD4 (StAR related lipid transfer domain containing 4)
- UBE2C (ubiquitin conjugating enzyme E2 C)
- EEF1G (eukaryotic translation elongation factor 1 gamma)
- SERF2 (small EDRK-rich factor 2)
- SLC25A3 (solute carrier family 25 member 3)
- VMP1 (vacuole membrane protein 1)
- AREG (amphiregulin)
- PA2G4 (proliferation-associated 2G4)
- RPL18 (ribosomal protein L18)
- NAMPT (nicotinamide phosphoribosyltransferase)
- BRD2 (bromodomain containing 2)
- RPS5 (ribosomal protein S5)
- EEF1A1 (eukaryotic translation elongation factor 1 alpha 1)
- CCNL1 (cyclin L1)
- RPL37 (ribosomal protein L37)
- PNN (pinin, desmosome associated protein)
- EIF5B (eukaryotic translation initiation factor 5B)
- RPS21 (ribosomal protein S21)
- RPL12 (ribosomal protein L12)
- PGAM4 (phosphoglycerate mutase family member 4)
- MARCHF6 (membrane associated ring-CH-type finger 6)
- SRRM1 (serine and arginine repetitive matrix 1)
- NUDT21 (nudix hydrolase 21)
- TUBA1B (tubulin alpha 1b)
- FOXJ3 (forkhead box J3)
- RPL11 (ribosomal protein L11)
- RPLP2 (ribosomal protein lateral stalk subunit P2)
- MIS18BP1 (MIS18 binding protein 1)
- RPS10 (ribosomal protein S10)
- TAF1D (TATA-box binding protein associated factor, RNA polymerase I subunit D)
- EIF4H (eukaryotic translation initiation factor 4H)
- PRP4K (pre-mRNA processing factor kinase PRP4K)
- RPS16 (ribosomal protein S16)
- ARPP19 (cAMP regulated phosphoprotein 19)
- RFWD3 (ring finger and WD repeat domain 3)
- NUP93 (nucleoporin 93)
- SNU13 (small nuclear ribonucleoprotein 13)
- NCAPD2 (non-SMC condensin I complex subunit D2)
- MDN1 (midasin AAA ATPase 1)
- RSL1D1 (ribosomal L1 domain containing 1)
- ATP5F1B (ATP synthase F1 subunit beta)

Decreased expression (100):
ROBO2 PDE4D THSD4 DOCK4 FNDC3B ERO1A PITPNC1 SAMD4A IGFBP3 PLOD2 PM20D1 FMNL2 SMOC1 IMMP2L POTEF HSP90AA1 ARHGAP26 MCL1 SHANK2 CMIP TRIO FLNB LDHA EGFR DYNC1H1
HNRNPA2B1 DST PTPRM EFNA5 BICC1 MAML3 RAD51B UTRN GLIS3 SVIL HSP90B1 ITGB1 AGAP1 NEBL PKM PYGL ATXN1 ARIH1 AKAP13 LPP WWOX USP34 PARD3 PTPRJ TBC1D8
GRAMD1B AHNAK ZSWIM6 P4HB GLS2 PDE8A NDRG1 MYOF EXT1 NRG1 SIPA1L1 VPS13B BASP1 NCOA2 PHLDB2 ASAP1 DOCK5 EHBP1 MACF1 PTPRG CDKAL1 NHSL1 NFAT5 ARHGEF28 KCNMA1
PFKP RAB7A CTBP2 NHS ACTG1 TPM1 SOD2 RERE NEGR1 HSPA5 MYO1E UBASH3B COPA APP TTC28 POLR2A CXCL8 PRR16 SPDYA NEDD4L ANXA2 UBR5 PDIA3 PPFIBP1 ZBTB20

Gene set: Erythromycin_NCI-H2030
Erythromycin perturbation in NCI-H2030 cell line (Tahoe Therapeutics)
